Dna Hypomethylation Hybrid Aicardi-Goutières GSE57353 1
Homo sapiens, Enrichr library RNAseq Automatic GEO Signatures Human

Study: GSE57353
Set type: genes differentially expressed between conditions of a GEO RNA-seq study

Up-regulated or higher (250):
ABCA8, ABCE1, AC009487.6, AC011043.1, AC093616.4, AC108938.5, ACTC1, ADAM12, ADAMTS1, ADAMTS6, ADD2, ADGRL4, AKT3, AL513523.1, AL513523.2, ALCAM, ALDH1L2, ANP32B, ANTXR1, APBB2, APCDD1L, ARHGAP31, ARPC5, B4GALT1, BAZ1B,
BCAT1, BDNF, BIRC2, BLTP3A, BRD7, BST2, BTF3L4, CASP3, CBX3, CCDC8, CCN1, CCN2, CDH2, CDIPTOSP, CEBPZ, CH507-42P11.8, CLIC4, CLMP, CNIH1, CNOT6LP1, COL8A1, COLGALT2, CPNE7, CSMD2, CTAGE8,
CTHRC1, DACT1, DAD1, DCBLD1, DDX18, DDX3Y, DEK, DLX1, DLX2, DPF3, DSCC1, DYNLT1, EIF1AY, EIF2S2, EIF3J, EIF3M, ELL2, EMC4, ERBIN, EXOSC9, EXT1, FAM120C, FAM167A, FER, FGD6,
FGF5, FRMPD2, GARS1, GATA6, GLIS3, GMFB, GNAI3, GOLT1B, GPAT2, GPR158, GPR75-ASB3, GPX8, GREM1, GSTM1, GTF2H2C_2, H2AZ1, H3-3B, HAPLN1, HAPSTR1, HAT1, HMGN1, HMGN2, HNRNPAB, HORMAD1, HSPB8,
IFI27, IGF2BP1, IGFBP3, IGHVII-30-43, INHBA, IRF2BP2, IRS2, IVNS1ABP, JADE1, KDM5D, KLF12, LGMN, LGR4, LXN, MAB21L1, MALRD1, MAPK6, MAPK8, MARVELD2, MGST1, MMADHC, MMP16, MTMR2, N4BP2, NAA50,
NALCN, NARS1, NASP, NDN, NEK7, NEURL1, NKAPL, NKX3-1, NLGN4Y, NMT2, NPIPA3, NPM1, NPR3, NR2F2, NRAS, NREP, NRG1, NSD1, NUCLEOLIN, ODC1, OLFM1, OXTR, PA2G4, PAMR1, PAWR,
PBX1, PCDHB6, PCDHGA2, PCDHGA6, PCDHGB3, PCDHGB4, PCDHGB5, PDHX, PDPR, PLOD2, PNMA8A, POLE3, POMP, POU3F3, PPP1R3C, PRDM16, PRKD1, PRKY, PRPS1, PRR5-ARHGAP8, PSG1, PSMA2, PSMA4, PSME3, PSPH,
PTEN, PTPRB, RABGGTB, RAN, RANBP17, RAP1B, RASIP1, RBBP8, RNASEH2CP1, RP11-15J10.1, RP11-20I23.1, RP11-288E14.2, RP11-366M4.11, RP11-38C17.1, RP11-576C2.1, RP11-724O16.1, RPL7AP28, RPL9, RPS4Y1, SEC61G, SERBP1, SERPINB8, SH3BP4, SHISA2, SLC31A1,
SLC35B1, SLC38A7, SLC8A1, SLFN12, SMARCC1, SPARC, SPATA22, SPDL1, SPESP1, SRM, SRSF3, SRY, STK24, SUB1, SYN1, TAF13, TAF1D, TAFA5, TCP1, TDRD9, TENM3, TGM2, TIPARP, TJP1, TMED10P2,
TMEM200A, TMPO, TPM1, TRPC4, TSEN15, TUBA1B, TXLNGY, TXNDC12, UACA, USP1, USP9Y, UTY, VCAN, VDAC2, WSB2, YEATS4, ZBTB8OSP2, ZC3H15, ZFY, ZMIZ1, ZNF281, ZNF391, ZNF468, ZNF503, ZNF714

Down-regulated or lower (250):
A2M, AARD, ABCA7, ABCB1, AC007325.4, AC018804.6, AC129492.1, AC234582.1, AC244489.1, AC255093.2, ACKR4, ADAM22, ADAMTS9, ADAP2, ADGRE1, ADGRF5, ADGRL3, ADH1A, AFAP1L2, AGA, AKAP6, AKR1B1, AKR1C2, ALDH3A1, ANKRD2,
ANKRD33B, AP001425.14, APELA, APOD, AQP1, AQP9, ASTN1, ATP8A1, ATRNL1, AXDND1, AXIN2, BCHE, BEX4, C10orf105, C14orf132, C8orf34, CAPS, CAVIN2, CCL2, CD14, CD7, CDH10, CDO1, CHCHD10, CHDH,
CHODL, CHST15, CLCA2, CLDN1, CLEC12A, CLEC12B, CLEC1B, CLEC2B, CLEC3B, CMB9-22P13.1, CMKLR1, CMTM8, CNTNAP1, COL4A3, COL4A5, COMP, COX7A1, CPAMD8, CRELD1, CYP26B1, CYP39A1, CYP7B1, CYRIA, DCLK1, DDIT4L,
DENND2A, DIO2, DLG2, DLG3, DSCR8, EFHC2, ELAPOR2, ENPP4, EPDR1, EPHA3, ERMN, ETNPPL, EYA4, FAM184A, FAM90A11, FAM90A24, FGF10, FGF12, FHAD1, FLG, FMO2, FSTL5, GLIS1, GNA14, GNAZ,
GRIN3A, GRIP1, GSN, HAND2, HCFC1R1, HEPHL1, HLA-B, HOATZ, HOXA13, IGFBP2, IL17RD, INHBB, ITGA9, ITPKB, JCHAIN, KALRN, KCNB2, KCNH8, KCNJ6, KIAA0040, KIAA1671, KIF13B, KLRF1, KRT18, LAPTM5,
LDLR, LGALSL, LINC02881, LUZP2, LYN, LYNX1, MAB21L2, MAF, MAN2B2, MAOA, MAOB, MAP7, MARK1, MBL1P, MDGA1, MEOX2, MGAT3, MGST2, MTND5P12, MXRA5, MXRA5Y, MYH1, MYLIP, MYOC, NAALAD2,
NBPF13P, NCAM2, NHLRC4, NLGN4X, NOD2, NPHP3-ACAD11, NPIPA8, NPTX2, NYAP1, OBSCN, OLFML2B, P2RX6, PAX8, PCDHA6, PCDHGA12, PCDHGB7, PDCL3P5, PDZRN3, PHACTR1, PIEZO2, PLA2R1, PLEKHG1, PLXDC1, PLXNB3, PPM1L,
PPP1R9A, PPP4R4, PRELP, PREX2, PRSS51, PSEN2, PTPRE, PTPRS, RAPGEF2, RAPGEF3, RASSF4, RBM46, RBP1, RDH5, REEP2, REPS2, RGPD1, RGS7BP, RNASET2, RNF112, RNF150, RNF180, ROCK1P1, RP11-159J3.1, RP11-235E17.2,
RP11-259G18.2, RP11-325P15.1, RP11-824M15.3, RP5-862P8.2, RPL23AP21, RPL3P4, RTL5, RUNDC3B, SAMD5, SCN3A, SDK1, SELENOP, SEMA4D, SFTPD, SH2D1A, SHC2, SIK1, SLC2A14, SLC2A5, SLC45A1, SLC47A1, SMIM10L2B, SMKR1, SPATA20P1, SRD5A2,
ST8SIA2, STARD9, STEAP3, STEAP4, STUM, TAS1R1, TCEAL7, TCN2, THSD1, TM4SF20, TMEM132D, TMEM150C, TMEM37, TPRG1, TRIM47, TRPC6, TSPAN11, TSPOAP1, TTPA, TYW1B, UGT3A2, VEGFD, VIPR2, WASH7P, ZMAT1
